Gene list: E16 Skin Irf6 Vs GSE124048 1
Species: Mus musculus
Database: Enrichr library RNAseq Automatic GEO Signatures Mouse
Study: GSE124048
Set type: genes differentially expressed between conditions of a GEO RNA-seq study

Up-regulated or higher (250):
Slc25a13, Parp9, Ca12, Slc39a14, Papln, Antxrl, Cdh4, Arpin, Lancl1, Shisa5, Il13ra1, Zfp708, Igsf3, Pld1, Wdr91, Sema4c, Psrc1, Tgfbi, Nfkbiz, Bcl3, Ltb4r2, Scarb2, Stfa1, Fmnl2, Slfn10,
Ifngr1, Wnt4, Cav2, Tfap2a, Agps, Csta3, Krt16, Abtb3, Dctd, Prickle2, S100a8, BC117090, Map3k1, Cripto, Pabpc1, Slc16a14, Tnfrsf18, Cmah, Trp63, Oplah, Sprr2a3, Ahcyl2, Slc6a6, Cdhr1, Apol8,
Shmt1, Zbtb4, Ifi202b, Nod2, Aldh7a1, Sack1c, Ece1, Cdc42ep1, Steap4, Slc2a1, E2f7, Inhbb, Lima1, Cd59b, Adarb2, Ust, Mgat5b, Rbp1, Cdk6, Slc25a48, Gsdmc, Mpp1, Nqo1, Palmd, Prss53,
Arl4d, Idh1, Mtss1, Foxk1, Arhgef16, Serpinb3d, Irx5, Smim3, Got2, Smad3, Hmga1, Mafb, Plek2, Stat1, Elmo3, Dipk1a, Tep1, Chdh, Fat2, Stfa3, Eef2kmt, Dsg3, Castor1, Rfng, Vav3,
Manba, Ankrd50, Tns4, Dsc2, Sectm1a, Mt1, Atp8b1, Synpo, C2cd4b, Etv5, Sult5a1, Sprr2a1, Camta1, Echdc2, Fzd6, Pitpnm3, Mtap, Foxp4, Atxn1, Fbxo3, Cxcr2, Zfp36l2, Nfe2l2, Igf2bp1, Kcnh1,
Osmr, Kcnip1, Thbd, Xdh, Skap2, Gpr15lg, Tgfbr1, Cpne3, Parp8, Gadl1, Pkm, 2900026A02Rik, Slc29a2, Cpt1a, Mt2, Ass1, Slc16a1, Tpo, BC100530, Stat3, Ptprj, Rnf141, Stc2, Meis2, Tnik,
Gcsh, Lnx2, Ldlrap1, Arhgef4, Cxcr1, Vwa5a, Ltb4r1, Il4ra, Btbd19, S100a9, Capg, Icam1, Nfkb1, Krt5, Ttc39a, Rps6ka1, Sbno2, Rin2, Elf3, Tfap2c, Jag1, Bach1, Krt6a, Irx3, Ctnnd2,
Kcnj15, Aff1, Gart, Il20ra, Grip1, Ptges, Prdx6, Eif4b, Cdh3, Myh9, Cblb, Anpep, Glt1d1, Hes1, Xpr1, Igfbp2, Enah, Slc43a2, Snx5, Atp1a1, Ahcyl, Rnpep, Myc, Pex26, Ext1,
Adam8, Serpinb3a, Sh3bp2, Ldhd, Aqp3, Cx3cl1, Itga6, Socs3, Trim11, Fignl2, Slc9a1, Slit1, Fam110c, Kcnk1, Atad3a, Mab21l3, Xrcc5, Ptprz1, Ahcy, Fabp5, Sox15, Kctd1, Trex1, Ptk2b, Serpina3i,
Kcnv1, Gda, Adcy3, Ripk4, Dusp7, Sprr2a2, Bcl2l15, Acot11, Auts2, Frrs1, Nat8l, Eogt, Gm8080, Stom, Akr1b8, Foxp1, Bfsp1, Syne2, Capn2, Tigd2, Grhl2, Hs3st3b1, Bhlhe40, Krt6b, Krt14

Down-regulated or lower (250):
Atp13a4, Xkrx, Tesc, Psca, Serpinb8, Unc93a2, Ano7, Lipm, Gramd1c, Tmem45a, Pcsk6, Cysrt1, Ckb, Krt79, Csnk2a2, Lce1d, Plcxd2, Ano9, Sack1d, Il36b, Dlx3, Dkkl1, Btc, Aldh3b3, Tlcd1,
Elovl6, Ly6m, Ivl, Eps8l1, Blnk, Cyp2b19, Aox4, Slc37a2, Lce1m, Gng4, Rab11fip1, Cgn, Lnx1, Orm1, Mpv17l, Rps6ka6, Smpd1, Sdr9c7, Tmprss11f, Txnrd1, Pof1b, Srcin1, Kctd5, Hacl2, Prxl2b,
Clec2g, Pla2g5, Smpd3, Agpat5, Slc39a2, Atosa, Fam3b, Ttpal, Gpld1, Il36a, Lce1k, Homer2, Il1r2, Hal, Ggh, Gsta2, Mal, Blmh, Ifi30, Calm4, Otub2, Kctd4, Tbc1d9, Il36rn, Dnase1l2,
Serpinb3c, Lce1e, Rec8, Lce1j, Elmod1, Plk3, Fndc9, Rnf223, S1pr5, Slco3a1, Tincr, Rnf208, Lce1h, Marchf3, Arhgap24, Usp2, Laptm4b, Slc11a2, Pla2g2f, Pnpla1, Asprv1, Itprid2, Gdpd3, Cln8, Cobl,
Susd2, Zswim4, IL1F9, Sbsn, Lce1f, Sdr16c5, Rnf39, Rnf227, Mboat2, Hrnr, Pla2g4b, Tuft1, Ecm1, Atp10b, Fuca1, Fhdc1, Krt10, Casp14, Clic3, 9930012K11Rik, Desi1, Gm2a, Hopx, Serpina12, Klk5,
Sod3, Il1f10, Srpk1, Aloxe3, Hebp2, Capn12, Tjp3, Pdlim2, Lce6a, Bicdl2, Tex264, Osbpl1a, Zdhhc9, Cdsn, Gal3st4, Krt80, Phf24, Prss8, Crisp1, Dlg2, Slc71a2, Vgll3, Cpm, Dgat2, Loricrin,
Prdm1, Fcho1, Id4, Pim1, Acp7, Septin5, Cited4, Gpsm1, Gm14137, Rdh1, Smap2, Anxa9, Dusp14, Cmtm8, Tmem54, Lrrc28, Efna3, Blzf1, Rnf225, Fut2, Wfdc5, Lce1l, Adh6b, Rassf5, Ank,
Calml3, Alox12b, Kprp, Il20rb, Gsdma, Abhd12b, Lgalsl, Gm11992, Nt5c3, Ubl3, Slc46a2, Krt78, Krt23, Lce1a2, Alox12, Rassf7, Scpep1, Slc6a19, Rarres1, Faah, Sdcbp2, Fmo2, Dmkn, Ptgr1, Gba2,
Lipk, Spns2, Rab27b, Asah2, Map2, Krt77, Cptp, Lce1a1, Cpa4, Adh1, Spsb3, Plcxd1, Gsta1, Slc35e4, Zfp772, Ano8, Fam25a, Aif1l, Thop1, Nkpd1, Serpinb7, Krt13, Gabarapl2, Lce1g, Cfap57,
Mab21l4, Psapl1, Me1, Ceacam19, Clmn, Ptgs1, Kcnj12, Hpse, Lce1c, Yod1, Spag1, Atp6v1c2, Flvcr2, Esyt3, Lce1b, Hsbp1l1, Elovl1, Slc30a1, Acer1, Sp6, Lce1i, Glrx, Npl, Aspg, Gdpd1
